# EP300 (DataSet_01_297)

Organism: Homo sapiens
Source: KnockTF
Method: differential expression after knockdown or knockout of a transcription factor or cofactor; direction is not given

Most changed genes, in the source's order (499):
MIR548X, SERPINB13, FGFBP1, CPA4, LOC100288814, TIGD2, EVI2B, NOLC1, NDUFS1, GANAB, EMP1, MIR4266, CCND1, MIR1281, TPM4, ITGA2, MIR589, REEP3, DKFZP586I1420, SNORD66, OLR1, SH3BGRL2, SOX7, SHOC1, TMEM81,
MED11, CROT, FHIP2A, GPR137B, ACLY, DKK1, SLC20A1, MIR512-2, MIR512-1, MFAP5, UAP1, DENND5A, TSPAN1, ZNF629, KAT2B, ZNF100, HMGCS1, DSC3, POLR2C, LONP1, BLID, IFIT2, CD44, SNORD114-1, SNORA2A,
MIR1276, SLC6A8, ANXA8L1, MIR191, CDK16, MIR550A1, S100A7P3, FAM32A, MIR320D1, CCDC32, LGR4, SLC6A10P, GNE, ADGRF1, SNAPC1, TGFB2, LOC100128288, YIPF1, PCCA, KRT5, RAD23A, MIR3157, SNORD96B, RNF26, ACOT6,
POLR3G, PERP, KCTD12, SF3B2, SLC2A3, ZNF367, RIC1, CYP1B1, SNAR-B2, FXYD3, MIR1289-2, SNORD7, IFIT3, SETD7, ZNF664, CCDC184, KRTAP21-2, MIR597, LEPROTL1, GJD4, PORCN, DCBLD2, STRN3, DUSP3, GPAA1,
SNAR-E, FLJ44511, HMGCR, WBP4, SNORD114-2, MRPS34, BCL7B, SAMD5, AMIGO2, OR6N1, STX12, SRRM5, MIRLET7G, RPSAP9, KRTAP16-1, RAC1, PTPRJ, ADAMTS6, KRT14, MORF4, MIR21, SNAR-C4, MIR205, TCF19, TMC7,
LAMA3, GPCPD1, MIR3913-2, FLJ13224, SEMA3C, MIR1301, SCARNA4, EVI2A, KRABD2, SCEL, PM20D2, DBF4, CTNNAL1, CCDC87, MIR222, PROX2, ERP27, MEX3D, ARHGAP19, NDFIP2, PIP4K2A, ZFP36, TLE5, SHLD2, GPR135,
SNORA28, PCDHGB5, ERO1A, KRTAP5-6, MIRLET7D, RC3H2, KIF1C, MIR548A2, PADI3, COPS8, IFI44, PNMA1, LOC285629, SNORA46, MIR4263, KLHDC7B, HTR7, MRFAP1, G3BP2, LIPH, PAN3, TMED10P1, NFE2L1, CHUK, MESD,
MIR1286, DDX24, ICMT, ENO2, TNS4, MIR29A, IL1B, FAM234B, ANKRD9, SNAR-A12, RTF1, MIR548AA2, ZNF543, RAD54L, SNAR-A1, PSMC3, NEU2, ME1, GNA11, STARD4, PYROXD1, TRAPPC5, UNC13B, H1-6, PHLDB2,
EAPP, CASP7, KBTBD13, GALR3, KDM2B, PPP1R2C, MIR3616, FAM167B, RNU11, DDTL, TSPYL4, UCA1, HES1, FEZ1, DIPK1A, EPN1, KRT17, ID1, PLCB4, ZNF618, TRAM2, DUSP6, ZNF431, ZNF675, SENP5,
GLE1, NFIC, PRDX4, BTF3P11, CREBL2, HTR1B, SFN, GPT2, KISS1R, MIR30B, PTPN11, NR0B2, TRIP4, PRF1, KRT80, SAA1, PUS7, MIR4252, LOC391322, HSDL2, SKA2, MIR3689A, HTR1D, DEFB115, CSNK2A2,
BIRC5, MIR3936, MKNK2, SENP2, SNHG9, WDR82, TMED6, TET1, MIR144, SOAT1, SNAI2, SNORD75, SNORD126, FADS3, AOX1, SQLE, MAGEF1, MIR634, ZDHHC16, CDT1, ASAP1, TMEM41B, RPA4, BICD2, MIR645,
C1orf116, ADAM17, TCP11L1, SIAH2, CDK14, KPNA5, TUFT1, JUND, LOC100130557, SLPI, SNORA84, DST, KDM2A, STX2, OR10V1, EVI5, ZNF714, PLA2G12A, PAFAH1B2, H1-1, RIGI, FOXO3B, NLK, TRIM6, ADGRA3,
SNAI1, PCNX3, LINC01465, ENSA, SLC35B4, DDX6, LIF, TOMM22, DEFA10P, SNORD12B, FKSG29, TBC1D8, DUS3L, CLIP1, MYOF, MIR185, NPEPPS, ASAP2, RNF19B, GJA10, LY96, FBXL22, UTP14A, THBS4, APH1B,
APOF, WBP11, PHF5A, KLHDC10, SRI, ZNF267, MIR200C, FAT2, FZD7, SNORD62B, STX11, CILK1, SRRM1, LIMK1, LOC283856, CCDC160, PLOD1, GALNT7, GINS4, FMNL2, TMEM31, YRDC, IL7R, RNASE3, KLHL2,
ELOVL6, IGFL1, MTAP, SLC35D2, ECE1, REEP5, CASP1, MIR4269, MIR3687, MIR1226, NENF, RHOB, IDI1, MIR1296, MIR548W, MIR3170, POFUT1, CTTN, HEXIM1, WDR54, R3HCC1, TTPAL, MYO1B, CD109, RAPGEF6,
VWA5A, OSBP, ZBTB12, CTSLP8, SCGB1D4, ZNF41, TP63, RBMS1, CD68, SRP72, TMEM88, OR2L8, ISCA1, MERTK, MYADML, DDX23, TMEM138, POM121, MIR548A3, MIR548H2, HMGA2, MORC3, IGF2R, GINS1, LPCAT2,
SHISA3, ST6GALNAC2, MIR944, ZNF91, SOCS2, SNORD114-9, GINS2, OAZ1, ASB9P1, PLEKHB2, LOC100132356, FLJ30679, CCL11, AQP2, NACC1, SNORD127, MECOM, HSD17B7P2, TIMM8A, LOC100129034, DGKH, GPR3, SNORA53, MIR3160-1, C11orf71,
H3-5, ASB8, NDUFS2, SLC2A14, ORC1, SERINC2, FAM99B, RBBP5, FECH, MRPL41, SNORA31, TSPEAR-AS1, TMEM151A, ZNF33B, C1orf52, PSAT1, ICAM1, REPS2, VSIG10, FREY1, LINC02393, PDXP, TERC, EGR1, HRCT1,
ZNF184, TGFBR2, ZNF204P, MIR646HG, FBXW11, PRRX2, SFT2D2, GYS1, APOBEC3A, FOXC2, PARP2, ZC3HAV1L, PLS3, UBE3B, OR51M1, BSPRY, POLR2D, LYRM1, CD82, OR10C1, TEAD4, OR5H15, ZDHHC7, MIR7-2, MIR3911,
EXOC3-AS1, FTL, WASF1, MRPL54, CCNG1, KIF2B, LOC440434, ABCG2, PLD1, PFKL, UNC93B1, MRPS12, LEMD3, IER3IP1, MIR1827, TNRC6A, LMNB2, EDIL3, MAP3K2, FDFT1, IRAK4, FGD6, ELP1, TIGD5
